Organism: Homo sapiens
Source: Enrichr library LINCS L1000 Chem Pert Consensus Sigs
Set type: genes differentially expressed after treatment with a drug or compound
Resource: https://maayanlab.cloud/sigcom-lincs/#/Download

Up-regulated or higher (245):
PLBD1, ADAM10, HEY1, NOLC1, ALCAM, TLE1, CFD, RBM47, GSTT1, KRT8, MXRA7, PITX1, DUSP10, TMT1A, TNFSF10, MDFIC, DACH1, CAST, SOX4, S100A2, REEP5, SAT1, ZNF652, CEBPD, SCPEP1,
SELENOP, CHKA, COTL1, FBP1, DST, AKAP12, PTPRZ1, ZIC1, UBFD1, DPYSL3, ANXA10, CASP2, AKR1B10, CD40, MYCL, CAPN2, WIF1, WDR7, GSTP1, HEBP2, C7, MYO1B, ESRP1, UCP2, APOA2,
GBE1, PAK1, HNMT, HAUS4, A2M, KBTBD11, ERAP2, PPARG, CEP57, EIF5B, CXCL2, CX3CR1, TENT5A, PLN, APOBEC3B, FABP4, DMD, AQP3, OTULINL, MRPL15, MLLT10, GRB7, BLMH, KRT5, SNX10,
FIBP, IQCK, ALDH7A1, WEE1, CPE, COG7, VDAC1, APOH, CSTA, ADA, GPM6B, C1S, KRT7, MBNL2, MDH1, PODXL, TNNT1, AGPAT5, TACSTD2, NDRG2, SORBS3, FOXN3, FXYD6, KIF5C, ELANE,
REL, ADA2, BHMT, GPX2, GPI, RPP38, KIT, SSBP2, PALLD, TLR4, HERPUD1, INSR, NME4, SYNM, PCNA, SLC12A2, PALB2, COQ8A, STX3, ACTA1, RBBP4, CHN2, LIG1, SPRED2, TTR,
CTSG, PCOLCE2, TM4SF1, CHORDC1, MYBPC1, KANK1, SYT1, BAMBI, EIF5A, PPFIBP2, GSTZ1, ST3GAL5, CCNG1, GAMT, RRS1, IDH2, NFATC3, SULT1C2, RNASE3, OAT, RRP1B, MAP3K4, ATP1A2, GAB2, S100A6,
ARHGEF40, SCG2, CXADR, SLC35A3, VTCN1, SERPINF1, TRIM24, MT1F, HPD, LYZ, IGFBP2, TCN1, GPRC5B, LSM5, DDB2, PLAC8, LMO4, ALPL, HBB, TSPAN8, PDE1A, CKB, CCND2, HOPX, ERAP1,
GLUL, KCTD14, RND3, KDM5A, CREG1, INTS3, MPO, YWHAH, S100A10, BST2, THAP12, PGAM1, CGA, HOXB6, DCLRE1C, RCAN1, PDLIM1, ALDH1A2, MECOM, SLC27A2, TBL1XR1, GPD1L, ACSL1, DSG2, NKG7,
HOXA5, KDM5D, CDK2AP2, RNF125, FLRT3, AZU1, ENO3, PPP2CB, UVRAG, GNE, RBPMS, MTPAP, AHCY, MSX1, MKNK2, SVIL, MARCKS, KLF6, KAT2B, DAXX, CTSH, HOXB7, VIM, ANXA2, CRIP1,
RAB21, RGS5, ANXA5, METRN, LGALS1, ALDH1A3, CRYAB, CA2, PLIN2, MITF, CLNS1A, ARID5B, GALNT11, FNDC3B, ANXA3, HOXB5, NES, DMTF1, SPARCL1, AKR1B1

Down-regulated or lower (247):
BCAP29 CEACAM7 MEF2C MUC4 EXT1 NOTCH1 HLA-DRA KCTD5 SLIT2 WNT5B YTHDF1 LRRC8B CNIH4 XYLT1 GADD45A RNASE1 DLX2 AEBP1 RASGRP1 WBP2 CA12 MCOLN1 ANPEP DERL1 NT5E
STEAP1 GNAI1 AGR2 YIPF6 DGKZ RFTN1 FKBP1A IFITM2 RGS10 SMPDL3A TPP1 MAST4 RELB SPOCK1 YPEL5 STC2 PPIC HDDC2 CCN2 PDGFC CD4 MOXD1 TMEM158 MMP1 PCGF3
NMNAT2 FCMR NME3 PDGFRB FOXC1 CDH13 G6PD CDC20 LRRC8D TNFSF4 SHC1 SQLE FOXG1 RXRA THY1 GPER1 PRKCSH PCLO RAD23B ICOS MDK CCN1 ANO3 EAPP BGN
IPO13 PCMTD2 ABCC1 ALDH3A2 ISOC1 PTPRC MBOAT7 IGF2BP3 WFS1 HERC6 ESR1 ATP9A C2CD2 MPV17 LDOC1 ITGBL1 ABCC4 NOTCH2 ROBO1 PRKAR2B CSGALNACT1 EHD2 NCF4 NPTX2 TAX1BP3
TDO2 PLK2 LCN2 SYNDIG1 TSPAN5 RPA3 COL6A3 CDK19 NRN1 TXNIP GOLT1B NTM TARP HP MMP11 SLC25A6 LIMA1 CTNND1 EGR3 CMTM6 SATB2 SMYD3 STK10 HOXC6 SLC7A11
CHST2 STAP2 PKM VCAM1 IL2RB GPR137B MPC2 GNG11 ERG MYLK MAP2K5 MICAL2 KIF1A ZMYM2 SCN3A TRAPPC3 SMG7 WASF1 DOCK9 SFTPD PEG10 FAIM KCNS3 PCDHGA3 DHRS7
WASHC4 TRIB2 MCTP1 ITGAE PCP4 GLS PMM2 PEX10 SLC7A1 ACD PENK SLC26A2 LOX ELOVL1 GRB14 TIPARP GNG10 TIAM1 SIX1 SFRP4 EHD3 CYBC1 RNF167 CD9 MET
PRRX1 PPBP NNMT CD164 CAMSAP2 CCL2 NISCH SLC35E2B ASAP2 OSMR TULP4 ORC1 DDX3X NELL2 SLC3A1 AMIGO2 LTBP2 FOXD1 NKX2-2 PXN EMP2 SMAD7 SNX7 FBXL5 TUBB6
CHST1 DDAH1 FOSB GUCY1A1 DHRS2 NCALD TP53I3 RAG1 CHRDL1 ADIRF SMC1A RDH11 ZNF365 RGS1 MAGED1 DMAC2L NDP MSLN PRUNE2 BCL7A CXCL12 KRT23 HPCAL1 SLC38A1 DDX6
ALG6 RBM3 LDB2 FOXO3 RBCK1 INPP4B MGLL COMP PDZK1 IL7R PAEP CD74 AKAP11 OLFML2A CREB1 FMO1 PHLDA2 MRTFB GPR37 LIMS1 TGOLN2 LEF1

Gene list: Ripazepam
